LJP007 A375 24H-AT7867-3.33
Homo sapiens, Enrichr library LINCS L1000 Chem Pert

Set type: genes differentially expressed after treatment with a drug or compound
Resource: https://clue.io/

Up-regulated or higher (50):
- SLC35E1 (solute carrier family 35 member E1)
- RHOBTB3 (Rho related BTB domain containing 3)
- CFD (complement factor D)
- WNT5A (Wnt family member 5A)
- SNHG32 (small nucleolar RNA host gene 32)
- APOL1 (apolipoprotein L1)
- TM9SF3 (transmembrane 9 superfamily member 3)
- CAPN2 (calpain 2)
- MMP12 (matrix metallopeptidase 12)
- SAT1 (spermidine/spermine N1-acetyltransferase 1)
- ZNF160 (zinc finger protein 160)
- CD55 (CD55 molecule (Cromer blood group))
- HACD1 (3-hydroxyacyl-CoA dehydratase 1)
- FGFR3 (fibroblast growth factor receptor 3)
- CKAP4 (cytoskeleton associated protein 4)
- S100A9 (S100 calcium binding protein A9)
- TRIM2 (tripartite motif containing 2)
- MYOF (myoferlin)
- GREM1 (gremlin 1, DAN family BMP antagonist)
- DNAJC6 (DnaJ heat shock protein family (Hsp40) member C6)
- VCAN (versican)
- TMEM45A (transmembrane protein 45A)
- HSPA2 (heat shock protein family A (Hsp70) member 2)
- SPON2 (spondin 2)
- DKK1 (dickkopf Wnt signaling pathway inhibitor 1)
- MAOA (monoamine oxidase A)
- IGFBP5 (insulin like growth factor binding protein 5)
- HLA-E (major histocompatibility complex, class I, E)
- HLA-B (major histocompatibility complex, class I, B)
- GSTM3 (glutathione S-transferase mu 3)
- CCL20 (C-C motif chemokine ligand 20)
- TBC1D31 (TBC1 domain family member 31)
- DIO2 (iodothyronine deiodinase 2)
- NPIPB3 (nuclear pore complex interacting protein family member B3)
- ZKSCAN1 (zinc finger with KRAB and SCAN domains 1)
- ATP6V0E2 (ATPase H+ transporting V0 subunit e2)
- DUOX2 (dual oxidase 2)
- BPHL (biphenyl hydrolase like)
- CLEC11A (C-type lectin domain containing 11A)
- PDE4C (phosphodiesterase 4C)
- FBLN2 (fibulin 2)
- DBT (dihydrolipoamide branched chain transacylase E2)
- ASS1 (argininosuccinate synthase 1)
- USP34 (ubiquitin specific peptidase 34)
- PDZK1IP1 (PDZK1 interacting protein 1)
- CLEC2B (C-type lectin domain family 2 member B)
- BZW2 (basic leucine zipper and W2 domains 2)
- MXRA5 (matrix remodeling associated 5)
- SULF1 (sulfatase 1)
- JAG1 (jagged canonical Notch ligand 1)

Down-regulated or lower (37):
- AZGP1 (alpha-2-glycoprotein 1, zinc-binding)
- C7 (complement C7)
- CDKN2A (cyclin dependent kinase inhibitor 2A)
- CLPX (caseinolytic mitochondrial matrix peptidase chaperone subunit X)
- CSF2RB (colony stimulating factor 2 receptor subunit beta)
- CXCL12 (C-X-C motif chemokine ligand 12)
- CYP2E1 (cytochrome P450 family 2 subfamily E member 1)
- DPT (dermatopontin)
- EIF5A (eukaryotic translation initiation factor 5A)
- ENPP2 (ectonucleotide pyrophosphatase/phosphodiesterase 2)
- EPHA3 (EPH receptor A3)
- ESR1 (estrogen receptor 1)
- FOLR1 (folate receptor alpha)
- FOXG1 (forkhead box G1)
- HPGD (15-hydroxyprostaglandin dehydrogenase)
- IGF1 (insulin like growth factor 1)
- KCNE4 (potassium voltage-gated channel subfamily E regulatory subunit 4)
- KLK5 (kallikrein related peptidase 5)
- LIG1 (DNA ligase 1)
- LTF (lactotransferrin)
- MLF1 (myeloid leukemia factor 1)
- MSH6 (mutS homolog 6)
- MT1G (metallothionein 1G)
- MT1M (metallothionein 1M)
- NFIB (nuclear factor I B)
- NR1H2 (nuclear receptor subfamily 1 group H member 2)
- RAD23B (RAD23 nucleotide excision repair protein B)
- RALA (RAS like proto-oncogene A)
- RASA1 (RAS p21 protein activator 1)
- RBP1 (retinol binding protein 1)
- SLC27A2 (solute carrier family 27 member 2)
- SORBS3 (sorbin and SH3 domain containing 3)
- TACSTD2 (tumor associated calcium signal transducer 2)
- TUSC3 (tumor suppressor candidate 3)
- UGCG (UDP-glucose ceramide glucosyltransferase)
- VCAM1 (vascular cell adhesion molecule 1)
- WDR7 (WD repeat domain 7)
